Ligands Encoding Genes Enriched In Neurons PMID25186741
Homo sapiens, Enrichr library HDSigDB Human 2021

Study: PMID:25186741
Set type: gene signatures collected for Huntington's disease research
Resource: https://www.hdinhd.org/

Genes (20):
- C1QTNF4 (C1q and TNF related 4)
- CA11 (carbonic anhydrase 11 (inactive))
- CCK (cholecystokinin)
- CCL27 (C-C motif chemokine ligand 27)
- CHGB (chromogranin B)
- COL6A2 (collagen type VI alpha 2 chain)
- CX3CL1 (C-X3-C motif chemokine ligand 1)
- CXADR (CXADR cell adhesion molecule)
- DKK3 (dickkopf Wnt signaling pathway inhibitor 3)
- IGFBPL1 (insulin like growth factor binding protein like 1)
- NPPC (natriuretic peptide C)
- NPY (neuropeptide Y)
- OLFM1 (olfactomedin 1)
- RELN (reelin)
- RESP18 (regulated endocrine specific protein 18)
- SCG2 (secretogranin II)
- SST (somatostatin)
- VGF (VGF nerve growth factor inducible)
- VSTM2A (V-set and transmembrane domain containing 2A)
- VSTM2L (V-set and transmembrane domain containing 2 like)
